Gene list: CRCGN015_MCF10A.WT.HP_24H:A18
Species: Homo sapiens
Database: Harmonizome dataset Carcinogenome Chemical Perturbation Carcinogenicity Signatures
Description: shahrm perturbation at 24 h in MCF10A.WT.HP (Carcinogenome)
Set type: small molecule perturbation
Association: gene-small molecule perturbation associations by differential expression of gene following small molecule perturbation
Measurement: gene expression by L1000 assay

Increased expression (401):
SPAG4, AGL, PPP2R5E, CHMP6, ABCB6, FCHO1, CADM1, CPSF4, HBA1, MYL9, MMP2, SLC7A10, ARL4C, ZNF816, NUAK1, WDR7, TENT4A, TEX11, C5, HTRA1, RTN2, LSR, ZNF586, TGFB3, GHR,
LOC102724560, SYNDIG1, DNM1, TIMM22, PMAIP1, FAM246A, STBD1, BRME1, LAP3, MRPS18A, AK8, PIK3CA, CDC42EP1, SOCS2, SLC66A2, ANGPTL2, MMP11, STARD5, EGLN3, SERTAD3, ACLY, ARFRP1, GMPR, ACTL8, LHX3,
NOTCH1, ADAM11, PCDHB6, PDGFD, TRPM8, CIDEA, PYY, FUT1, CRX, PTPN7, AMOTL2, FANCG, APBB3, PPP1R14D, MKNK1, NHEJ1, GNA15, TRIM13, TIMP2, CCKAR, NEUROG1, TMEM143, MED22, DUSP11, ZBTB7B,
PRKG2, SLC6A7, PSG6, CA3, RNF25, SLC6A12, CD38, DIPK2B, NFKBIE, BUB1B, GPRC5D, CRYBB1, IL1RAPL2, ASPN, CIAO3, AKR7A3, CNN3, AURKB, BYSL, GJA8, OSGEP, PPP1R13B, IPO13, ARSL, VCAM1,
TENM3, PRODH, FPR3, H2BC21, PLEKHF1, SLC8A2, CLIC2, CACNA1F, UBE2J1, SPMAP2, SUPV3L1, ZFPM2, CRIM1, GPS1, NFATC4, PLEKHA6, LYZL6, WNT6, ACKR2, FRMD1, CRYGA, GNB3, RNF115, PACC1, CA7,
PRSS23, APOBR, CETN1, KCNIP2, MMP15, ZNF33B, RIPK1, SCN2A, KLK14, H1-2, GJA5, PCDHA9, FZD1, EMX2, CRB1, RARRES2, ADAP2, FSD1, IL25, ENTPD5, HHLA1, COMP, SARM1, TCF7L1, MAGI2,
CERK, RAB43, DENND2D, CD2AP, DPP4, PRMT7, THOC6, PRDM11, MEST, RTL10, RTL8A, GFI1B, PGM5, BFSP1, ANGPTL8, CD207, GABRQ, TET3, ZNF124, P2RY4, NTSR1, AP4M1, GUCY2D, TNFSF18, GPATCH2L,
TOR1A, UBE2L6, TMEM39A, PKD1, PDGFRB, CDK9, SLC6A3, ADAMTS6, SLC6A13, SPSB1, GUCY1A1, CCDC86, MTMR10, ADM2, SLC1A6, KCNC4, CTRC, IGFBP5, WASHC5, NRSN2, PSMA2, TRIM46, FRMPD1, GBX1, CA4,
WIZ, MPC2, VEGFA, CPA2, JMJD4, KCTD15, FBXL8, P3H2, CRLF2, USP20, CREB3L4, SPTBN5, DMWD, SHMT1, MAPK7, MMP27, ALX3, CDIP1, CCDC177, HCFC1R1, JUN, PTK2B, BMP10, NPAP1, HEYL,
INHA, RASAL1, HABP2, BNC2, CNOT3, ABCC10, LUZP4, ANAPC2, TMEM158, PLEKHG3, RAB36, ITPKA, PSMB9, XRCC3, METTL22, DNAJC11, GK2, CBX2, ISYNA1, MOCS1, CLDN17, CIDEC, COL5A2, NCS1, VENTX,
HYI, ZNF175, GUCY1A2, NXPH4, SLC17A4, PFKFB3, ZBTB17, LRRK1, ATP8B2, ZNF268, CSF1, SLC6A9, PMM2, CACNG1, SLC15A3, GTPBP2, CCL7, GSTM2, CPTP, TNFRSF17, MOSPD3, LRP2, CYBC1, BTK, EDC3,
SSPN, ZBP1, JCAD, EMX1, DNMT3A, PCDHB3, MYO9B, ZNF415, IMPG2, CTRB2, XDH, LAMA5, CXCR4, P2RX6, UGDH, FFAR3, AQP7, HPN, CPE, MS4A12, CCRL2, TCEA2, SYNGR4, PRSS8, NTF3,
PYGM, TPSD1, CTSA, PTPRT, TESK1, CYREN, ARHGAP28, MRPL11, SLAMF7, TFDP3, DEFA4, WFS1, PRRG3, SLC14A2, DUSP21, CCL2, NOX4, ST7L, SIRT6, DEPP1, SMG9, TRPC7, TRIB1, ARSA, PTPRF,
KHDRBS2, ANO2, GTF3C5, NHLH1, HIC1, PIAS4, OVCA2, CELA3B, SPTB, GLT8D2, TNNT1, EHD2, TFDP2, GAL3ST1, RPGRIP1, NXN, CAPN1, MYOM1, ACTL7A, RHBDF1, BMP4, GRM4, RAPGEF5, FECH, LOC124906280,
ABCD1, ITIH4, HBD, TRHDE, FLT1, TLN2, AIPL1, TLN1, DLX5, FLNC, IL12RB1, RLBP1, ZNF324, ZER1, CISH, CAMK1D, HYOU1, RBPJL, MADCAM1, PITX3, SULF1, TNNT3, MEIS2, ZNF154, AMPD1,
HTR1B, BRS3, PPIL6, C4A, MUC1, DCAF15, BCL2L11, TIMM50, HSF4, SPRED2, SEL1L, ZGPAT, THBS2, ALG12, CAMTA2, CHRM5, HROB, PYCR3, EGFL8, CBFA2T3, SZT2, BCKDK, OR2C1, SLC52A1, FERMT2,
THBS1

Decreased expression (154):
CLPX, UBE3C, VAT1, KHDC4, HSPA8, PCCB, UFM1, MSMO1, ALDOC, TIMP1, CD81, IARS2, HEATR1, THAP11, OXA1L, XPNPEP1, MSN, TRAPPC3, LDHD, CLTC, EIF3I, PRCP, ANXA2, CTSL, ARFIP2,
UBB, SCYL3, UQCR10, CKAP5, TSPAN3, DDX5, ATP1A4, MAP4K4, COG4, TUBB6, PEBP1, COX6B1, CH25H, CLPB, GLOD4, IST1, RPS27, MEAF6, FNBP4, DLGAP3, CBR3, SLC19A2, ACTG1, CHPT1, NFKBIA,
HDAC1, HDAC4, ASCC3, PYGL, CAB39, ATP5F1B, KAT7, ARGLU1, YTHDF2, TMED3, COPZ1, NPC2, TMEM258, REEP5, R3HDM2, CXCL1, BUD23, B4GAT1, PLIN3, UFC1, SNAPC1, PRKAG1, RSAD1, DSG2, ATP5IF1,
NDUFS5, ALDH9A1, HADHA, SNX24, SLC31A1, PRDX1, MKRN2, NACA, KIF14, PUM1, RPS25, DRC9, PHF2, SERPINB3, MORF4L2, LAGE3, HADHB, COPB1, MYC, RPL6, ALDH3B1, CCT6A, PCDHB16, DDX1, RLIM,
MTIF2, S100A11, PABPC3, EIF3D, TMSB4X, SLCO1B3, PPP2R3C, CDC123, ACSF2, CDC42SE1, ISCU, RPL39, MAGED1, SACS, NLRP4, JMJD1C, PABPC1, ANO10, RCOR1, DYNLL1, GRAMD1B, CHST11, JPT1, KIF20A, TESC,
SYPL1, CXCL8, YTHDF3, ODAM, RBM28, ERCC5, LETMD1, SH3YL1, NUDC, ADGRG2, HSD17B10, DBR1, RTRAF, NEDD8, RAB11A, MGST2, IFITM2, PRAF2, TMEM100, LRP10, TARBP1, ACYP1, ZMYM4, EIF4B, PSPC1,
CXCL5, SORD, MICU2, BAG3
